Gene list: BBL003126
Species: Homo sapiens
Database: Enrichr library Proteomics Drug Atlas 2023
Set type: proteins whose abundance changes after treatment with a compound
Resource: https://www.nature.com/articles/s41587-022-01539-0

Up-regulated or higher (148):
ADCY10, ADGRL1, ADPRH, ANKRD13C, ANKRD18B, ANKRD50, ANTKMT, AP4M1, ARHGAP5, ARHGEF26, ARID4A, ARL6, ARMCX5, ARSD, ASNSD1, ASPHD2, ATP2A1, B4GALNT1, B4GALT1, B4GALT7, BCL7A, C1D, CABIN1, CAND2, CASKIN1,
CASTOR2, CDAN1, CELSR2, CENPI, CEP120, COX20, CRY2, CTNND2, CUL7, DKK1, DMTN, DNAH6, DNAL1, DPP4, DPY19L1, EIF3K, ELOC, EXOG, FAM135B, FAT3, FBXL20, FBXO42, FCHO2, GALNT5, GORAB,
GTPBP2, HDAC3, HNRNPA1, IFIT1, IFITM3, INPP5J, ITPRIPL2, JUN, KBTBD7, KCTD5, KDM5C, KIF18B, KLHL23, KMT2B, LMO7, LMTK2, LRRC14, LRRC46, LSM10, LZTR1, MAP3K2, MAP3K21, MATR3, MAZ, MDK,
MEAK7, MINDY4, MREG, MST1R, MTF1, MUS81, MYO15B, NAAA, NCOA7, NEU3, NOP10, NR1D2, NRIP1, OIP5, OTULINL, PATZ1, PDE4DIP, PIP4P2, PLA2G4A, PLEKHA6, PRMT9, PROSER3, PVR, RAB11FIP2, RAB4A,
RABGGTB, RBM18, RFTN1, RHOBTB3, RIOK3, RNF146, RNF168, RPL37A, SARDH, SCRN3, SEC14L1, SFXN5, SGCE, SH3PXD2A, SIX5, SORBS1, SRGAP3, STRADA, SUMO1, SYDE1, SYTL1, TBC1D12, TMEM14C, TMEM168, TMEM184C,
TMEM242, TRIM11, TRIML2, TTC7A, TYSND1, TYW5, UBN1, USP12, VPS13D, WDR76, ZBED2, ZC3HAV1, ZC4H2, ZDHHC2, ZFHX3, ZFYVE28, ZIC2, ZNF616, ZNF670, ZNF714, ZNF776, ZNF787, ZNHIT1

Down-regulated or lower (144):
LSM3, HLA-F, CALM2, NGLY1, EXPH5, CD99, ZYX, MARK2, MORC4, AP1S3, SSR3, ZNF428, MPV17L2, LYRM4, XTBD1, CSTF2, PACS2, MTPN, C2CD2, MED7, ECM1, DDX3Y, TIMCC, GLRX, ZCCHC10,
BID, TTC33, MARF1, DCBLD1, LYSMD3, UCHL5, ADIRF, TK2, TMEM68, CDA, CA8, HSPA1L, MRPL12, RP9, HNRNPU, GGACT, DERPC, NEMP1, ZNF92, ATP6V1F, CD63, NUCB1, ARHGAP44, TIMM8A, PRR3,
LGALS3, FAM110C, GID8, HSBP1, SRXN1, MAN2A2, RDH10, DENND5B, PYGM, P4HA1, ACY1, MAPK8IP3, SLC19A2, RAB6D, TMEM231, NEK3, XDH, TMSB10, TYW3, MCFD2, SELENOF, CDS2, TPM2, PHLPP1, FKRP,
CLTA, MED8, BCAS2, PIGW, MDM2, TPM4, AZGP1, DNAH12, ZNF354A, PFDN1, BORCS7, CCPG1, SSH2, MIF, ATXN3, CROCC2, PEX6, ZNRD2, NAA38, KDM6A, HINT3, IGBP1, SS18, NAT9, GON7,
ARMC5, CBARP, JPT1, MMP14, SLC25A21, RPLP2, PPM1F, DOHH, ARHGEF10L, TPM3, FBXO17, RTRAF, KDELR1, MYL6, PPFIA3, WWOX, TMOD2, ATG4A, TNNI3K, WNT10B, S100A14, LAMA3, CUTA, NUP62, MKS1,
PIP, CHML, TSTD1, SPHK2, QKI, DCTPP1, VEZT, MAPKBP1, SOX4, MITD1, ZNF165, LGALS1, TANK, LEPROTL1, TMEM41B, HEMK2, ACTR3B, MRPL50, MXRA7
